Organism: Homo sapiens
Source: Harmonizome dataset Carcinogenome Chemical Perturbation Carcinogenicity Signatures
Set type: small molecule perturbation
Association: gene-small molecule perturbation associations by differential expression of gene following small molecule perturbation
Measurement: gene expression by L1000 assay

Increased expression (30):
- ABCC5 (ATP binding cassette subfamily C member 5)
- LCN2 (lipocalin 2)
- CIAO3 (cytosolic iron-sulfur assembly component 3)
- LPAR2 (lysophosphatidic acid receptor 2)
- CAPN1 (calpain 1)
- INPP4B (inositol polyphosphate-4-phosphatase type II B)
- C2CD2 (C2 calcium dependent domain containing 2)
- HERC6 (HECT and RLD domain containing E3 ubiquitin protein ligase family member 6)
- ATP11B (ATPase phospholipid transporting 11B (putative))
- HDGFL3 (HDGF like 3)
- MAP7 (microtubule associated protein 7)
- TIAM1 (TIAM Rac1 associated GEF 1)
- IKZF1 (IKAROS family zinc finger 1)
- GPATCH8 (G-patch domain containing 8)
- RXYLT1 (ribitol xylosyltransferase 1)
- H2BC12 (H2B clustered histone 12)
- CCL2 (C-C motif chemokine ligand 2)
- PRR15L (proline rich 15 like)
- RPA3 (replication protein A3)
- POLE2 (DNA polymerase epsilon 2, accessory subunit)
- DSG3 (desmoglein 3)
- DUOX2 (dual oxidase 2)
- NUDT9 (nudix hydrolase 9)
- PLXDC2 (plexin domain containing 2)
- EVL (Enah/Vasp-like)
- ANO1 (anoctamin 1)
- CCNF (cyclin F)
- RPL26L1 (ribosomal protein L26 like 1)
- TECR (trans-2,3-enoyl-CoA reductase)
- DEFA3 (defensin alpha 3)

Decreased expression (38):
- HERPUD1 (homocysteine inducible ER protein with ubiquitin like domain 1)
- OXA1L (OXA1L mitochondrial inner membrane insertase)
- IARS2 (isoleucyl-tRNA synthetase 2, mitochondrial)
- PCNA (proliferating cell nuclear antigen)
- ZNF586 (zinc finger protein 586)
- CD320 (CD320 molecule)
- VAT1 (vesicle amine transport 1)
- TARBP1 (tRNA guanosine 2 -O-methyltransferase TARBP1)
- TRIB3 (tribbles pseudokinase 3)
- PRPF4 (pre-mRNA splicing tri-snRNP complex factor PRPF4)
- HSD17B11 (hydroxysteroid 17-beta dehydrogenase 11)
- TSPAN4 (tetraspanin 4)
- C2CD5 (C2 calcium dependent domain containing 5)
- CASP7 (caspase 7)
- CCNB2 (cyclin B2)
- TLR4 (toll like receptor 4)
- CDC25B (cell division cycle 25B)
- FIS1 (fission, mitochondrial 1)
- SNX11 (sorting nexin 11)
- PLEKHJ1 (pleckstrin homology domain containing J1)
- RRP12 (ribosomal RNA processing 12 homolog)
- CD58 (CD58 molecule)
- EIF5 (eukaryotic translation initiation factor 5)
- PIK3C2A (phosphatidylinositol-4-phosphate 3-kinase catalytic subunit type 2 alpha)
- ZNF551 (zinc finger protein 551)
- SLC35F2 (solute carrier family 35 member F2)
- HSPA8 (heat shock protein family A (Hsp70) member 8)
- ZSCAN26 (zinc finger and SCAN domain containing 26)
- FBXL6 (F-box and leucine rich repeat protein 6)
- NRIP1 (nuclear receptor interacting protein 1)
- SLC7A5 (solute carrier family 7 member 5)
- STX4 (syntaxin 4)
- COA7 (cytochrome c oxidase assembly factor 7)
- ZNF304 (zinc finger protein 304)
- BFSP1 (beaded filament structural protein 1)
- ABCF3 (ATP binding cassette subfamily F member 3)
- TTC19 (tetratricopeptide repeat domain 19)
- TSTD2 (thiosulfate sulfurtransferase like domain containing 2)

Gene set: CRCGN009_HEPG2_24H:L18
ethinyl estradiol 1.24 um perturbation at 24 h in HEPG2 (Carcinogenome)
